Gene set: SMYD1
Species: Homo sapiens
Database: Harmonizome dataset CM4AI KOLF21J CRISPRi Gene Perturbation Atlas
Description: SET and MYND domain containing 1.  (NCBI Entrez Gene Database, 150572)
Set type: gene perturbation
Association: gene-gene perturbation associations by differential expression of gene A following perturbation of gene B
Measurement: gene expression by RNA-seq

Increased expression (224):
KLHL35, PRODH2, SLC35G5, WNT3A, TOMM20L, TM4SF20, PDE7B, SIGLEC7, ASB17, SIGLECL1, SLC6A1, SLC6A7, NDRG1, COX4I2, LY86, LURAP1L, SELPLG, IL11RA, CHADL, FGF21, CA7, RGPD4, TTLL2, LCA5L, ZNF648,
OR14A2, KCNK15, ANGPTL3, TGM7, TMPRSS13, EIF3CL, GALP, RBP4, PODN, LGALS4, SPX, HMX1, GSTT2, SLC22A6, STAP1, ERAP2, BTBD16, CLCNKB, TAS2R5, LOC124906892, ROPN1B, AVPR1B, GPX5, VN1R2, SPI1,
SPEM1, SPRR2F, TFF2, ZNF74, ERVW-1, LBHD2, SAXO3, LRRC8C-DT, ANKRD42-DT, NOTCH2NLB, MINDY4B, H2BW1, CATSPERZ, LORICRIN, RASD2, TSPAN8, SMTNL1, CALCA, CD48, PCDHB11, PCDHB14, OASL, RAB44, ATP13A5, KLF17,
SLC22A25, TFEC, RUNX2, DYNLRB2, NPIPB8, ZAR1L, C7orf57, GLIPR1L2, S100P, CDS1, OR2L2, RAET1E, FOXP3, FBXO40, NTN5, OXGR1, HAMP, RFX1, OTOP1, ZNF132, CCDC158, NACA2, NT5C1A, TFAP2A, ADGRD1,
LRCOL1, PCDHGB2, EFCC1, CCDC179, ZBP1, TNR, TEKT1, FSHR, HLA-DQA1, EMP1, SLC11A1, NPFFR1, IL9R, EMX2, VPS29, KLHL6, ADGRA1, OTC, TPPP3, LRRC3, LY6G6D, ZNF366, BIN2, ETV3L, MAEL,
NUTM2A, DDX4, CCDC177, KCNJ15, LRRC24, LCP2, GSDMC, ITPKA, CFP, PIK3R6, DUOXA1, SMPD1, PXT1, ACKR1, IL24, KCNC1, ERVV-2, PRSS55, CNR1, C11orf42, FAIM2, LMX1A, PPP1R27, WNT4, NPY2R,
IFT80, TMEM221, TSNAXIP1, NLRP2, GOLGA5, DLGAP4, FAM124B, ECT2, MIEF1, TCEANC2, ZNF774, LGR4, ATP6AP2, HSP90B1, RASGRF1, VEGFD, ADGRG1, HECTD4, CNIH4, PALS1, AMH, EXOSC6, CDYL2, ERCC6, GHRL,
CA11, WDR20, SDC3, ILRUN, FOXP4, TBCE, ULK4, OCA2, C20orf204, PPHLN1, STT3B, ABCC11, ZNF688, MPP3, TRAF6, IL1RAPL2, TBC1D23, IGSF5, CADM1, ZXDC, TEX30, AHNAK, ZHX2, IST1, CPXM2,
CRTC3, PWWP3A, TUBGCP2, PPM1M, FGF20, PPP1R36, ACP2, ANKRD23, NOAZFP, PIMREG, LMBR1L, SPRED2, ARHGEF26, FAM162B, CHN2, ITIH4, FEZ1, MRFAP1L1, MFSD1, MTMR6, ALDOA, TSPAN14, RHBDL3, KIF24

Decreased expression (109):
C1orf146 CCDC160 MEOX2 TMEM86A ARHGDIB DNAJC28 OXCT2 TCF21 OR2A7 CSPG4 IZUMO4 DCAF12L2 SYCE3 KCTD4 POC5 PARP16 CLIP4 GADL1 HIPK4 CYP26A1 C10orf67 TMEM179 CYGB AADACL3 SLC16A11
APOB GPX2 TNFSF13B SYT5 IGF1 CLDN5 PCDHAC1 LRRC19 MESP1 ORM2 BCL2L15 MYADM DUSP26 IZUMO3 LOC114841035 DEPP1 JAML OXSM FLACC1 PCDHGA1 PRPH2 CACNB1 GABRB2 PCTP SCYL1
PPP2R3B RASSF4 YME1L1 LHFPL1 SPARCL1 COX6B2 ZMYND8 TC2N MLPH OLFM3 UBR1 SEC14L4 GIT2 ZFTRAF1 CSPG5 MYCN SMIM15 RYR1 MTMR2 ZNF222 CDX4 SCYL2 SH2D5 ZNF517 MARVELD3
SAFB KCNK1 ZNF91 RAB19 WDR72 RAB40A C19orf38 PODNL1 AANAT ARRDC4 MPPED2 SGK3 SETMAR TMEM80 ZNF598 LIF GMPS SDF2L1 CUL4A KDM4C FAM91A1 ZNF639 SLC7A1 INPP5K CD82
ZNF546 EML4 DDX39B SLC30A5 ILKAP ZNF260 HEG1 RSPO2 BORCS5
